Gene list: CRCGN011_HEPG2_24H:P19
Species: Homo sapiens
Database: Harmonizome dataset Carcinogenome Chemical Perturbation Carcinogenicity Signatures
Description: benzoin 39.8 um perturbation at 24 h in HEPG2 (Carcinogenome)
Set type: small molecule perturbation
Association: gene-small molecule perturbation associations by differential expression of gene following small molecule perturbation
Measurement: gene expression by L1000 assay

Increased expression (21):
LCN2, PPARG, PNKP, TREM1, EPHB2, BZW2, XPNPEP1, MAP7, KLHL9, TLR4, SSBP2, LOC122526780, CYCS, HMOX1, ATP11B, SPTAN1, KPTN, MISP, CAAP1, NMU, COX5A

Decreased expression (28):
CCDC86, CDKN1B, PSMB8, IARS2, TLE1, AZGP1, FGFR4, TBC1D31, ACAA1, NRIP1, FIS1, OXA1L, MAP4K4, STYK1, RASGRP1, GABRP, CDC25B, TDRD12, TLCD3A, SLC30A10, ORM1, DCAF6, ORM2, SOAT2, EMCN,
IL9, UGT2B10, RAPGEF4
